Set: CARS
Species: Homo sapiens
Database: Enrichr library LINCS L1000 CRISPR KO Consensus Sigs
Set type: genes differentially expressed after knockdown, knockout, mutation or overexpression of the named gene
Resource: https://maayanlab.cloud/sigcom-lincs/#/Download

Up-regulated or higher (233):
ACADVL, ACSL1, ACTC1, ADAP1, ADM, AKAP12, ALDH1A1, AMIGO2, ANKRD11, ANO1, ANXA1, AOC1, APOD, ARHGEF2, ARNT2, ASNS, ASS1, ATF3, ATF4, AZGP1, BCL2L2, BCR, BRD4, BTG1, CADM1,
CALB1, CALML3, CALML5, CAMTA2, CAPN3, CBLC, CBS, CCNL1, CCNL2, CDK5RAP3, CEACAM5, CEACAM6, CEBPB, CEBPG, CEMIP, CHAC1, CLCN7, CLIC4, CLK2, CLPX, CLTB, CNPY2, COL10A1, COL11A1, COL5A2,
COMP, CRCT1, CRISP3, CST1, CSTA, CTH, CTSE, CX3CL1, CXCL11, DDIT3, DDIT4, DEPTOR, DGKA, DHRS2, DNAJB2, DSG3, DSP, DYNC1LI2, ECM1, EIF2S2, EIF3A, EIF4EBP1, EIF5A, ELF3, EMX2,
FLG, FMOD, FRMD4B, FXYD5, GAB2, GABRP, GADD45A, GADD45B, GAREM1, GATA6, GCNT3, GDF15, GOT1, GRB10, GREM1, GTPBP2, HAPLN1, HERPUD1, HGS, HIP1R, HMOX1, HOMER3, HS2ST1, HSPA1A, HSPA6,
HSPB1, IFRD1, IGF2R, IKZF1, INAVA, INHBA, INHBE, INPP4B, IPO13, IRS2, JAG1, JUNB, JUP, KLF5, KLF6, KLK10, KLK5, KLK6, KLK8, KRT14, KRT15, KRT17, KRT5, KRT6A, KRT6B,
LAD1, LAMB3, LAMC2, LARP6, LGR5, LIF, LONP1, LSM5, MAN2C1, MAP2K1, MID1IP1, MINK1, MMP7, MTHFD2, MYC, MYO15B, MYRF, NAGK, NECTIN3, NID2, NPIPA1, NPY, NTRK2, NUPR1, OGA,
OGT, PABPC4, PAN2, PARP6, PCK2, PDZK1IP1, PELI1, PERP, PFKL, PHGDH, PIEZO1, PKP1, PLAAT3, PLCXD1, PLXND1, PPP1R15A, PRSS3, PSAT1, PSG5, PYCR1, RABGGTB, REG1A, RELB, RGS4, RRAGC,
RRAGD, RUNX1, S100A14, S100P, SCG5, SERPINB2, SERPINB5, SFN, SH3YL1, SHMT2, SLC1A4, SLC1A5, SLC25A6, SLC38A1, SLC38A2, SLC3A2, SLC7A1, SLC7A11, SLC7A5, SMOX, SNAI2, SPATS2L, SPRR2B, SQSTM1, SST,
STC2, TCN1, TESC, TFF3, THBS2, TLE4, TM4SF4, TMBIM1, TMEM176A, TMPRSS11E, TNFAIP2, TNFAIP8, TNFRSF11B, TNFSF4, TNIP1, TPD52L1, TPP1, TPSAB1, TPSB2, TRIB3, TRIM29, TSC22D3, TSPAN8, TSPO, TXNRD1,
UPP1, VAT1, VEGFA, VLDLR, XBP1, XPOT, YBX3, ZCCHC8

Down-regulated or lower (247):
ABCG2, ACYP2, AGPAT5, AKR1C3, ALPL, ANGPT1, ANOS1, AOX1, AQP3, ARL6IP1, ARPC5, ATG5, ATP6V1D, AURKA, B3GALNT1, BAG2, BAMBI, BCAP29, BEX3, BIRC5, BST2, CAPZB, CARMIL1, CAV1, CCDC86,
CCNA2, CCNE2, CCNF, CD302, CD320, CDC42, CDCA3, CDCA4, CDK1, CDKN2C, CENPF, CES1, CETN2, CHRDL1, CKAP2, CKB, CKS2, CLEC3B, CLIC3, CLU, CNOT7, COMMD10, COPS4, COQ2, COX16,
CPVL, CRIPT, CTNNAL1, CTNND2, CXCL13, CXCL14, DCAF16, DERA, DIPK1A, DIRAS3, DLGAP5, DNMT3B, DTYMK, DYNLT1, DYNLT3, EFEMP1, EFHD1, EIF4E, EIF4G1, EMP2, EMP3, ENSA, FAIM, FAM8A1, FCER1A,
FCGBP, FGFR3, FGFR4, FUCA1, GABARAPL2, GINS2, GLIPR1, GLO1, GLRX5, GLUD2, GPD1L, GPM6A, GPSM2, GSTA4, GTSE1, HAT1, HBB, HLA-DRA, HMGB3, HMGCS1, HMGN2, HNMT, HOPX, HOXA5, HSPA4L,
ID1, ID4, IFI30, IFIT1, IFITM1, ISG15, ITGAE, ITGB3, JPT1, KAZN, KIAA0232, KIF20A, KIF4A, KLHL23, KYNU, LAGE3, LEPR, LMO2, LPCAT1, LPL, LRP4, LSM2, LSM3, LYRM2, MAOA,
MAP2K6, MARCKSL1, MCM6, MDFIC, MLF1, MOB1A, MRPL17, MUC4, MYBL1, NCAPG, NDRG3, NEK2, NFIB, NGRN, NINJ2, NPY1R, NR2F1, NR2F2, NSL1, NUDT15, OLFM1, OTULINL, PAK1IP1, PALLD, PBK,
PEX2, PI3, PKIG, PLAAT4, PLAC8, PLAT, PLK1, PLOD2, PNMA1, POLE2, POLR2L, POMP, PON2, PPBP, PRDX2, PRDX3, PRKAR2B, PROM1, PRPF4, PRR5L, PSME1, PTGER4, PTGES, PTP4A2, PTPRZ1,
RAB23, RBBP4, REEP1, RFC3, RIN2, RPA3, RPS6KA5, RRM1, RTN2, S100A4, S100A8, SDC2, SDHAF3, SELENBP1, SELENOP, SELENOT, SERPINF1, SETMAR, SFRP1, SHCBP1, SHOX2, SINHCAF, SKP1, SLC14A1, SLC22A4,
SLC25A13, SLC25A15, SLC26A3, SLC5A6, SMYD3, SNRPG, SOHLH2, SORL1, SPARC, SPARCL1, SPON1, SPRED2, SRI, SRPX, SSBP2, STOM, SUB1, TAF9B, TBC1D4, TBC1D9, TCEAL1, TDP1, TEAD1, TEX30, TFPI,
THBD, TIMM22, TKTL1, TMEM14B, TMEM38B, TMT1A, TNC, TRAPPC3, TRAPPC4, TRMT5, TSPAN13, TTK, TUSC3, TXNDC9, UAP1, UBE2C, UBR7, VAMP8, VBP1, WWTR1, XPO7, ZBTB18
